heregulin GSE57547 mcf7:184
Homo sapiens, Enrichr library MCF7 Perturbations from GEO

Study: GSE57547
Set type: genes differentially expressed in MCF7 cells after a perturbation
Resource: http://www.ncbi.nlm.nih.gov/geo/

Up-regulated or higher (313):
RNF19A, IER5, CLDN3, KRT8, PHLDA2, CBX4, PFN1, KLF10, UBR7, TRA2B, ACTN1, LXN, RNPS1, INSIG1, BAMBI, EGR4, PTP4A1, KRT18, YTHDF1, TNFRSF21, MAP1LC3B, EZR, CCN2, EIF4A3, GADD45A,
NME7, FLNA, RASD1, SOWAHC, YWHAG, CLDN4, HK1, TUBA1B, CTNNAL1, SNRPB, DUSP10, MIR21, PLOD3, LOC100288985, CAPNS1, DHX15, KLF6, PCBP1, IRF2BPL, ERRFI1, CALM2, SLC12A2, PSMD12, FOS, HOMER1,
GEM, NME1, ACTR3, S100A10, ARHGAP17, ZNF706, TUBA1C, SUCO, RND3, TAF7, MAFK, GAPDH, SEMA3B, IRF3, CORO1C, GPRC5A, WDR1, SIK1, FHL2, TPM1, FTH1P5, EGR1, VCL, ARHGAP12, PPIF,
VMP1, SDC4, NFIL3, TKT, SHC1, WEE1, ZFP36, IRS2, UGDH, GNB2, NDEL1, SLC7A5, ARF4, SLC38A2, SLC25A3, SRXN1, LRATD2, MAFF, DUSP4, FAU, LURAP1L, RPS18, ISG15, SDCBP, HIF1A,
F2RL1, LDLR, FOSL1, AQP3, HNRNPF, EIF3CL, JUP, RYBP, BZW1, PABPC3, ARC, RNF139, BHLHE40, IRX2, MRFAP1, LIF, NR4A1, DOK7, STAU1, SERTAD3, PHF13, NXT1, EGR2, NR4A3, MT-CO1,
EEF1A1P9, JUND, LDHA, KDM6B, EIF4A1, UGCG, GPR87, PRKAR1A, RPSA, SRF, MREG, IER2, AZIN1, ID3, ACTG1, PKM, SLC10A3, ISG20, JPT1, LRRC8A, KRT80, HSP90AB1, ROBO1, CRABP2, S100A16,
SLC25A25, MYC, EPHA2, JAGN1, SPATA2L, PEDS1, DKC1, PHLDA1, IDI1, YWHAZ, CCT2, SNHG6, ACTB, CCN1, KLF4, CERS2, TOB1, IRX3, EEF1A1, HMGN1, IER3, GLO1, EPPK1, SPRED2, HSPH1,
RRM2, ACTN4, TOP1, ODC1, C14orf119, NR4A2, DDX21, SMIM15, LOC100507507, MAPRE1, DKK1, PLK2, MNT, CDK2AP1, MTCH1, PALLD, HNRNPAB, BAG3, SERTAD1, TIPARP, TFAP2C, PTTG1IP, LSR, TOMM20, SLC25A5,
PABPC4, ZYX, RPL4, CFL1, RHOB, ZC3H12A, NRIP1, CLU, TUBB4B, MYADM, ZSWIM6, TFF1, RARS1, MYH9, ZFP36L2, DBNDD1, JUNB, MCL1, PPRC1, H1-0, NAB2, ADRM1, BASP1, PPP1R15B, IER5L,
SFN, CSRNP1, TRIM28, MAPK6, RAB10, MYL12B, EIF1, HMGB1, SRSF2, TSC22D2, DCAF6, SLC25A32, TUBB, TUFT1, UBE2S, PITPNB, MARCKSL1, SLC3A2, LASP1, CMC2, P4HB, LONRF2, TLNRD1, UBL3, RIPOR3,
GDF15, COX6A1, DUSP1, CXCR4, RTN4, NEDD9, HMGCR, EDN1, PLP2, DHCR7, MIR22HG, ETF1, CHSY1, TUBB6, H3-3B, CEBPB, EEF1A2, AREG, PTBP1, TERF2IP, CCND1, TMEM88, PRMT6, ZFAND5, ETS2,
KRT19, TNFRSF12A, DNAJB1, CSRP1, MAP3K1, LPCAT1, FOSB, CTDSP1, R3HDM4, GCH1, LYPD3, EGR3, CKS2, PRDX1, TUBB3, PPP4C, DUSP5, ANXA2, ATP1B1, NCOA4, ID1, JUN, FERMT2, UBE2T, ZNF281,
PTRH2, GNA13, UBC, PMEPA1, TRIB1, PIM3, PABPC1, PPIA, PRICKLE2, AMD1, EIF4H, SHISA2, METRNL

Down-regulated or lower (287):
PTPRO, WASHC2C, MUC1, COX7C, NDUFB5, MLPH, HSP90AA1, RPLP0, NSA2, EXOC1, GUSBP3, MDH2, RPS27, RPL11, H2BC21, POP5, UBB, RPS14P3, NBPF9, GABARAP, TMA7, RPN2, PARK7, STX16, RPS27A,
LOC399491, ZNF721, H2BC5, FTH1, NSUN5P2, LOC100507625, CD24, MT-CO3, TSTD1, NAGK, GRN, PSMB6, PCDHGA4, UBA52, PFDN4, RPS3, RPL21, CTSA, CCT4, OST4, DDIT4, SYTL1, FAM217B, PSMA7, ATP5F1E,
RPL9, COX7A2, XBP1, PFDN5, MRPL33, TUBD1, HINT1, ERH, PPT1, HNRNPA3, ANP32B, BOD1, DSTN, EIF3E, MYO5C, KHDC4, PRR15L, RMND1, PSME1, LETMD1, HACD3, NPIPA1, GREB1, NUCB2, SRSF11,
NBPF14, ITM2B, RPS4X, NME1-NME2, SNORD104, THOC7, PSME2, SNHG19, NDUFB9, AGR2, UQCRH, VAMP8, TBC1D3H, AP1G2, ZNF91, ATOX1, NFKBIA, ATP5ME, SDHAP1, NDUFS2, MT-ND3, SLC2A10, ATP5PB, TATDN1, TMBIM6,
NBPF15, PKD1P1, LOC645722, RPL36AL, RPS29, RPL7, GTF2IP1, SNRPG, IFITM3, RPL32, FIS1, ATP6V0D1, PAN3, UFC1, RPS16, HSPA8, DYNLL1, EEF1D, NEAT1, FTX, GSTM3, IARS1, TUBA1A, RPS25, WASH3P,
MZT2A, NACA4P, COX6C, NDUFB10, RPS21, MCM7, RAB13, SH3BGRL, BCAS2, CMBL, GDPD3, DPM1, AMIGO2, RPL27, ANKRD36B, TIMP1, NHP2, RASEF, TMSB10, LAP3, TMEM14C, H2BC12, FAM50A, SDHA, TCEAL4,
DYNC2I2, NPIPB5, KLHDC2, DNAJC1, RPL10A, HERC2P9, CDK5RAP3, H2BC8, PRDX4, STUB1, MT-ATP6, AMZ2, PRXL2A, EIF3L, SSR4, SULT1A4, RPS3A, EVL, SNRPD2, TIMMDC1, TXNIP, CSDE1, CDT1, COX5A, JTB,
MRPS24, LOC100131564, POLR2J, RRM1, ZNF217, EOLA2, SRP14, MORF4L1, RPL6, TPBG, RNASEK, TCEAL1, H4C3, RPL13A, ISCU, SRSF9, RPL12, PRR13, PNRC1, RPS13, ITGAE, SCUBE2, RPS20, ATP5PF, YPEL3,
RPS12, PILRB, HILPDA, RPS9, NEDD8, DCTPP1, RPL34, KIFC2, COXFA4, ANXA2P2, HNRNPH1, RPL36, NBPF10, TALDO1, CD63, RPA3, SAPCD2, RPS5, ETFA, CLN3, CCNL2, RPS23, DMTF1, WWP1, RPL22,
SAC3D1, MALAT1, HAX1, TOMM7, BPTF, EEF1B2, H2AZ1, APOD, DDX39B, RPS8, RGL2, MCCC1, MRPL53, SUMO2, LSM3, SGSM2, H3P6, RPL35, GABARAPL2, SLC35E2B, RPL31, MYL6, MRPS21, NDUFB11, TPD52L1,
RPL41, PSMA6, ERBB3, PSMA1, LOC100272216, ERP29, SNHG8, PPDPF, BOLA2, NUP43, PIGP, BCAS3, TBCA, ATP5MK, WASH2P, PGF, NSUN5P1, SRP9, PMS2P9, PRR11, MT-ND2, RPL3, CUTA, RPL17, ACADVL,
LINC01003, OGA, MT-ND4, ENOSF1, FTL, EIF3H, CEP15, APEX1, ECH1, NBPF11, SPPL2A, EOLA1
